Gene list: CPC011 HT29 6H-doxorubicin hydrochloride-10.0
Species: Homo sapiens
Database: Enrichr library LINCS L1000 Chem Pert
Set type: genes differentially expressed after treatment with a drug or compound
Resource: https://clue.io/

Up-regulated or higher (32):
HAX1, ALDH3A2, IGFALS, ACKR4, HSPG2, KRT31, DPT, PPFIBP2, HNRNPA3, PDIA6, PHC1, ADAM18, MVB12B, DCAF11, PTMA, EID1, COCH, GYG2, TGFBR2, ATAD2, DDX27, NPM1, PPIA, B9D2, ASCC1,
NRP1, HTR3A, RADX, CPSF7, IGFBP2, IGFBP1, JUN

Down-regulated or lower (61):
ABCA5, ABCA6, ALDH9A1, ALDOA, AMDHD2, AOX1, AP3S2, APOO, ARID5B, ASPN, AURKA, BAIAP3, BSPRY, CA4, CARMIL1, CDK1, CEP57, CHIC2, CHRNA5, CLEC1B, CTF1, CTSE, CYLD, DAXX, DDIT4,
DENR, DMAC2L, EED, EGFR, EIF1AX, ENTREP3, FBXO11, FKBP4, GYS1, HDAC6, HIF1AN, HOXD10, HSPH1, HTATSF1, ICAM1, JMJD6, JPT2, KLHL21, LIPA, MELK, NALF2, NNT, NQO2, NREP, NUS1P3,
PPAT, RECK, SH3BP5, SMNDC1, SOS2, SOX11, STAT5B, TASOR2, WASHC3, ZNF586, ZNF862
